Set: BRD-K52911425_GDC-0941_PC3_24_h_1.11_um
Species: Homo sapiens
Database: Harmonizome dataset LINCS L1000 CMAP Signatures of Differentially Expressed Genes for Small Molecules
Set type: small molecule perturbation
Association: gene-small molecule associations by differential expression of gene following small molecule perturbation
Measurement: gene expression by L1000 assay

Increased expression (89):
- 1060P11.3
- A2M (alpha-2-macroglobulin)
- ACACB (acetyl-CoA carboxylase beta)
- AGR2 (anterior gradient 2, protein disulphide isomerase family member)
- ALDH6A1 (aldehyde dehydrogenase 6 family member A1)
- ANGPT1 (angiopoietin 1)
- ANK3 (ankyrin 3)
- ATP9A (ATPase phospholipid transporting 9A)
- BASP1 (brain abundant membrane attached signal protein 1)
- CA1 (carbonic anhydrase 1)
- CCN1 (cellular communication network factor 1)
- CCN2 (cellular communication network factor 2)
- CD74 (CD74 molecule)
- CDKN1B (cyclin dependent kinase inhibitor 1B)
- CEACAM6 (CEA cell adhesion molecule 6)
- CHGB (chromogranin B)
- CLU (clusterin)
- COLEC12 (collectin subfamily member 12)
- CRABP1 (cellular retinoic acid binding protein 1)
- CTSA (cathepsin A)
- CXCL14 (C-X-C motif chemokine ligand 14)
- CYBRD1 (cytochrome b reductase 1)
- DCN (decorin)
- DNAJC12 (DnaJ heat shock protein family (Hsp40) member C12)
- DUSP4 (dual specificity phosphatase 4)
- EEF1A2 (eukaryotic translation elongation factor 1 alpha 2)
- ENPP4 (ectonucleotide pyrophosphatase/phosphodiesterase 4)
- ERBB2 (erb-b2 receptor tyrosine kinase 2)
- FABP4 (fatty acid binding protein 4)
- GSTM1 (glutathione S-transferase mu 1)
- GSTM2 (glutathione S-transferase mu 2)
- H2AC6 (H2A clustered histone 6)
- HLA-DPA1 (major histocompatibility complex, class II, DP alpha 1)
- HLA-DRA (major histocompatibility complex, class II, DR alpha)
- HOXB2 (homeobox B2)
- HSPA2 (heat shock protein family A (Hsp70) member 2)
- ICA1 (islet cell autoantigen 1)
- IDS (iduronate 2-sulfatase)
- IFI27 (interferon alpha inducible protein 27)
- IFITM1 (interferon induced transmembrane protein 1)
- IGF1R (insulin like growth factor 1 receptor)
- IGFBP7 (insulin like growth factor binding protein 7)
- IRF6 (interferon regulatory factor 6)
- IRS2 (insulin receptor substrate 2)
- KRT18 (keratin 18)
- KRT19 (keratin 19)
- LGALS3 (galectin 3)
- LGALS8 (galectin 8)
- LHPP (phospholysine phosphohistidine inorganic pyrophosphate phosphatase)
- LXN (latexin)
- LY75 (lymphocyte antigen 75)
- MAP7 (microtubule associated protein 7)
- METRN (meteorin, glial cell differentiation regulator)
- MGP (matrix Gla protein)
- MLPH (melanophilin)
- MSRA (methionine sulfoxide reductase A)
- NET1 (neuroepithelial cell transforming 1)
- P4HTM (prolyl 4-hydroxylase, transmembrane)
- PBXIP1 (PBX homeobox interacting protein 1)
- PDGFD (platelet derived growth factor D)
- PGAP3 (post-GPI attachment to proteins phospholipase 3)
- PIK3C2B (phosphatidylinositol-4-phosphate 3-kinase catalytic subunit type 2 beta)
- PRSS23 (serine protease 23)
- PRUNE2 (prune homolog 2 with BCH domain)
- RFTN1 (raftlin, lipid raft linker 1)
- RGL1 (ral guanine nucleotide dissociation stimulator like 1)
- RGS5 (regulator of G protein signaling 5)
- RTN2 (reticulon 2)
- S100P (S100 calcium binding protein P)
- SAT1 (spermidine/spermine N1-acetyltransferase 1)
- SELENOP (selenoprotein P)
- SLC1A1 (solute carrier family 1 member 1)
- SLC2A10 (solute carrier family 2 member 10)
- SPAG16 (sperm associated antigen 16)
- SPINK2 (serine peptidase inhibitor Kazal type 2)
- SSBP2 (single stranded DNA binding protein 2)
- STAB1 (stabilin 1)
- STON1 (stonin 1)
- THBS1 (thrombospondin 1)
- THBS3 (thrombospondin 3)
- TM4SF1 (transmembrane 4 L six family member 1)
- TNFRSF21 (TNF receptor superfamily member 21)
- TPCN1 (two pore segment channel 1)
- TRAPPC6A (trafficking protein particle complex subunit 6A)
- TSPAN1 (tetraspanin 1)
- TSPAN8 (tetraspanin 8)
- TUBA1A (tubulin alpha 1a)
- TXNIP (thioredoxin interacting protein)
- VWF (von Willebrand factor)

Decreased expression (50):
IGFBP3, DDIT4, KRT14, TGFBI, S100A9, SPC25, TMEM45A, P4HA1, PRC1, RRM2, TOP1, MAD2L1, TIGAR, MYBL2, ARL4C, AK4, PBK, CORO1C, PLK1, MYO1B, MMP12, NUSAP1, CDC25A, CCL20, PAICS,
PLOD2, P4HA2, BNIP3, CCND2, DBF4, TYMS, PIK3R1, GCLM, CEP55, NFIL3, EIF5A, CDC6, MATN2, RAD51C, MKI67, CCNA2, SCD, CENPU, MMP1, ANP32E, BHLHE40, BCAT1, PI3, GRB14, S100A2
